Gene list: CRCGN009_HEPG2_24H:H01
Species: Homo sapiens
Database: Harmonizome dataset Carcinogenome Chemical Perturbation Carcinogenicity Signatures
Description: hexachlorophene 40.0 um perturbation at 24 h in HEPG2 (Carcinogenome)
Set type: small molecule perturbation
Association: gene-small molecule perturbation associations by differential expression of gene following small molecule perturbation
Measurement: gene expression by L1000 assay

Increased expression (526):
CDPF1, TXNRD1, LCN2, STX1A, FOSL1, RELB, ZFP36, TIMP2, TIPARP, TRIB3, INPP1, ABHD4, HSPA1A, GFPT1, DNAJB2, ARHGEF2, MTHFD2, SHB, IGFBP3, MICALL1, SQSTM1, GFOD1, SQOR, MLLT11, CASC3,
NPC1, BAG3, MMP1, PPP2R5E, BIRC2, EGR1, CDK7, CNPY3, TNIP1, KIFBP, AARS1, DDX10, MYLK, H2BC12, FHL2, ASCC3, TICAM1, RGS2, POLD4, PRKCD, KDM5A, GRB10, DDIT4, NUP58, TRIB1,
TERF2IP, TBPL1, ETS1, PTK2, STK10, RAP1GAP, MYC, LOC128125814, TESK1, CSNK1E, ANO1, ANO10, NR1H2, SMAD3, JUN, IER3, DUSP8, FOXJ3, STAP2, PTPN12, ALAS1, ERBIN, CAB39, CSGALNACT2, JOSD1,
RRP12, MVP, GOLT1B, LRP10, KEAP1, MBNL1, GPC1, SMNDC1, RAB11FIP2, ZBTB10, TRIM13, CTSL, RAB11FIP1, IGF2BP2, ABL1, TP53BP2, MGLL, C2CD2, GTPBP2, IFRD1, DNM1L, NFKB1, YARS1, NIBAN1, FUT1,
ATF3, GARS1, IER5, SH3GLB1, SLC35A3, CCL2, MAP7, EPS8, TRAPPC6A, PRR15L, FBXO7, VAT1, CLIP4, MAFG, VPS37B, SERPINB2, IL11, SOX4, SARS1, TES, LSR, ARID4B, IL4R, KDM3A, PDE8A,
DLGAP4, NPTX2, SPAG9, MAFF, RUSC2, ZMIZ1, RNF24, YIPF3, PHF20L1, MSN, CDC42EP3, RFNG, DCAF10, CCNA1, LARP6, IL37, EFS, H2BC21, PPP1R15A, IL1RAPL1, NFKBIA, NR3C1, CEBPG, EIF4EBP1, MOK,
KCNK1, MAP7D1, RNF103-CHMP3, NDEL1, REL, HERC6, KAT6A, PTPRK, SERINC1, ANKRD11, CHD1, HSPA6, MTERF3, RAI14, KCNG1, SLC3A2, RGCC, PLK3, BYSL, CSRNP2, CCDC92, RGS10, SH2B3, SRC, PARP6,
RRAGA, PKN1, KLF7, PLEKHM2, RTN4, TGFB1I1, STXBP5L, MAPK13, GTF2E2, TARS1, MTFR1, PIK3CA, ITGA5, BPI, EPN3, ZBTB35, GAREM1, GPR87, MYH9, EPHA3, TLK2, PHKA1, RSF1, KRT86, MARK4,
PRKAA1, POMZP3, TSC22D1, TBC1D15, ZNF574, CEACAM8, HSPB1, SNX16, BANP, PHC2, KDM6B, STC1, HSD3B2, KHDC4, CYTH2, MAP1B, FASTKD5, EMSY, KIAA0408, UBAP1, CD55, ARID5B, GNAI1, FRS2, UBQLN2,
H2BC17, CAMSAP2, RIPK4, MAPK12, PSMD2, RNF10, MAPK8, SPINT1, NUDT9, GADD45A, GCC1, STX3, PPP1R11, TOMM34, TXNL4B, MMP3, TFPI2, YY1AP1, KLF6, KLHL21, PRND, DAGLA, SOCS2, OSGIN2, ASCC1,
TMEM184B, RGS20, GREM1, HOXA10, ABCC5, TSPAN15, HSPA1B, RNF11, KRT81, ADGRG1, HPCAL1, ADRB2, PPP2R3C, SUN2, PTGES, PRSS8, TFG, CNTN5, NCK1, ARAP3, YME1L1, RUBCN, ANGPTL2, GLI2, LPAR2,
SIRT2, SMIM44, ARFGAP3, CAMTA2, ACTR3, AOC2, TACR3, PAEP, AGO2, EXOC6B, HLA-DRA, HSPH1, CACNB3, DCTN4, CDK5R1, ZFP69B, ARFGEF1, RYBP, ELF4, TAF4B, PPP1R13B, RHOG, ZNF12, STXBP1, JMJD1C,
RHBDF1, TFE3, RND3, RAB9A, HPSE, NOL3, ZFAND1, UFM1, IST1, SMURF2, IL2, SNAI1, ZFAND3, TEAD3, MAN2A1, FXYD5, RBM22, CDC42EP1, LHCGR, DYNC1LI1, MBNL2, BCL2L13, NKAIN1, ATF4, FBXW4,
CAP1, SNAI2, H2BC4, MMP8, PPM1E, ZBTB17, LRRC8E, LCOR, CDCP1, AKAP5, UNC13A, RFX3, SEC24A, HSP90AB1, EIF4A2, MMAB, GABRP, KITLG, MLPH, USPL1, RIOK3, PMAIP1, CTNNAL1, MAP1LC3B, PLA2G2F,
NRDE2, TMEM158, GOLT1A, KCMF1, DCP1A, ELOVL4, IER2, CEACAM1, CLDN4, MARK2, ZNF410, TRIM8, RRS1, SIRT1, PLEKHA1, PELO, USH2A, SLC7A11, YTHDF3, LAMB4, XPOT, APPL2, ZNF804A, IGF1R, EIF2B2,
ARAP2, TMC5, LIF, CLK3, OR1E1, NFKBIE, ZBTB43, SMURF1, MCHR1, MTHFD2L, CRABP2, SLC38A2, SPIN2A, SBDS, PTPN14, ITGA9, TGFA, TBC1D30, DEFA4, TTLL4, ZNF585B, ZNF146, TJAP1, ZNF549, LYPLA1-TCEA1,
VPS37C, SCNN1B, FABP2, CSNK1G3, NECAP1, FBXL7, PLPP6, ZNF654, ATP2C2, SLC44A4, RIN3, DRD1, MAP3K13, FEZF2, GNAT1, PHF20, RBM6, H2AC7, SYNJ2, KCTD9, PLA2G4C, FCMR, SPON2, CEP170B, NT5E,
MLNR, YWHAZ, KIAA0513, MBOAT7, RAB3B, ANXA11, SDCBP, UNC5B, CABYR, CTSD, CCNJL, C6orf89, TNFRSF10B, PTPN4, PDZD8, ZYX, NHLH1, PCDHA9, PDE6H, EDN1, MACO1, ANKRD10, RB1CC1, IL7R, NFE2L2,
PPP2R3A, HBP1, ZNF451, ADAM8, CGRRF1, PDE6C, RCBTB2, PAQR5, ST18, RRAGC, RGPD2, H2AC6, CYSLTR1, LTBR, CHFR, CST8, CRK, CCDC186, MMP13, ACTR1A, TENT4A, ATOSB, EIF3L, CBLL1, PLAUR,
GRIK3, LAPTM5, AFF4, CDH9, NFKBIB, ZNF550, FRMPD4, VEZT, OSBP, IFNAR1, MCPH1, HSPA9, IMPG1, WIPF1, OCLN, TFAP2A, MPPED1, AIPL1, ITCH, CRX, DLX5, DUSP5, TANC2, THBD, ATXN3L,
EVL, AKAP17A, CLK4, RFC2, MYH15, GRIN2A, PHLDA3, ST3GAL1, PCDHB11, POU6F2, ZNG1A, MTOR, PLXNB3, CTCF, NOTCH1, CLCF1, HTRA1, ZNF81, DYNC1LI2, IQSEC2, PGAP6, HPCAL4, ZNF749, SERTAD2, FOXO3,
VPS26A

Decreased expression (520):
B4GAT1 PCCB PLEKHJ1 CD320 POLE2 PROS1 NT5DC2 STMN1 FGFR4 PARP1 ISOC1 PSRC1 CCNA2 INTS3 PLK1 PGAM4 HMGA2 IDH1 LBR UBE2C HACD3 CDC20 TCTN1 GLOD4 MYBL2
SLC2A6 BLCAP POLR1A RUVBL1 CCNB1 CEBPA CDK1 STUB1 TSEN2 TOP2A SUV39H1 TARBP1 NUP85 BIRC5 ADI1 UBE3C AKR7A2 NIPSNAP1 PCBD1 DERA ZNF274 LOC124907782 ITGAE GTF2A2 CETN3
AGL AMDHD2 GAA TLCD3A COG7 PSME2 CRYZ PIP4K2B NISCH ASF1B AURKB NLRP2B PGM1 IARS2 ZW10 YKT6 HSD17B10 DECR1 MYCBP MRPL12 CBR1 PSMG1 PAFAH1B3 CDK4 ZDHHC6
EPB41L2 LAGE3 LSM6 SKIC8 PRCP HADH PLA2G15 TFDP1 AKAP8 TPM1 ATP6V0B TRAP1 THAP11 PPIC POP5 MAT2A ALDOC TMEM97 HAT1 EED MRPS7 CCNB2 MLEC CRTAP HMMR
COG4 SNRNP25 ERBB2 CD58 GEMIN6 TSPAN4 TLR4 CASP3 DLGAP5 CENPX NFIL3 NDUFS3 TSPAN6 CCDC86 SMARCD2 PIGF NUDT6 HYOU1 MIS18A TUBB6 RPA3 PAGR1 KANSL1 CENPM ASPM
MCM10 G3BP1 KIF4A DNAAF2 ZNF83 LRPAP1 TRIP13 TMEM109 FIS1 ANAPC15 MAD2L1 POLR2I SLC25A10 KIF15 BNIP3 LRIG1 PCNA AURKA C2CD5 WDR77 EMC9 MRPL17 NRIP1 ATP5MC1 DENND2D
GALE RBM14-RBM4 NENF PSME1 NCAPG2 OIP5 SLC37A4 FKTN NDUFA7 FKBP3 MELK PACSIN3 HEATR1 PKIG POLR3K POLR2L COA4 TXLNA GALK1 TRAPPC3 PMPCA MRPL39 MRPL11 PEPD CARHSP1
CDKN3 ACAA1 MRPS16 MRPL23 RPIA NR1H3 DHX29 SLC9B2 SPPL2A LYRM1 EXTL2 TIPIN TMEM126B DCK RMI1 MRPL16 ELP4 DAG1 PPP4C CDC25B TSPAN3 UNC119B ELP5 CDK5 AGMAT
ZDHHC24 CBR4 LSM3 RPUSD2 SNF8 PYCR1 GINS1 KIF14 CHEK2 TFB1M SOAT2 LRRC61 GCDH ZWINT CDKN2A CENPS-CORT SNRNP40 LSM5 ATP7B GLB1 PSMB3 CDCA3 PDHB PTTG1 CENPA
UQCR10 TMX1 TMEM14A FIBP HMGN3 SCARB1 COA3 PCYT2 TCEAL4 NDUFA1 ATP5MF RBX1 KIF11 POLA1 CKS1B TOMM22 VRK1 SDHB ITGB3BP ALG6 CSTF3 NSDHL TACC3 BANF1 DCPH1
MS4A6A SAP30 BLOC1S1 P2RY14 GLRX5 AMT TIMM8A GATD3 PDSS1 PLCB3 HSD17B11 TEDC2 LSM4 BMP4 DHFR COMMD9 ABAT SNX17 GLT8D1 FARSA HAUS7 PALB2 SIRT3 MSH6 ARF5
TRIM6-TRIM34 HMGB2 SLC25A11 PIGN ABHD14A BUB1B SEPHS1 QDPR G6PC3 TRAPPC4 COMMD8 CETN2 B9D1 PRPSAP1 PARN USP6NL CDCA8 NUP107 TARBP2 SPIN2B TUSC2 NDUFB7 PDCD6 TK1 CHRNA5
XPO1 RWDD2A PLA2G2D RBBP4 TIMM13 MTCH2 CTSC CKS2 HDAC2 HSPA14 KHK GAMT MRPL35 MSH2 TOR3A SMCO4 POLA2 NME3 OAZ2 SPC25 QTRT1 SDHC DNPH1 CCS OXA1L
DUT DHRS4 MGST2 AUH OXSM PREB QPRT SLC27A5 TOR1A LYSET EHHADH UXT SHCBP1 SH3D19 SLIRP PSMD10 ZMYM3 CHEK1 MTTP FLOT2 PIK3R4 AAMP UROS MRS2 FANCI
BOLA1 TMEM177 DSCC1 MYH10 POLR2F TCTA SLC25A14 DTYMK CPVL SDF2L1 NDUFB3 DEXI PMS1 NTHL1 DFFB CGREF1 TMPO CA9 ENDOG MPV17 TFAM ZNF106 ACYP1 NUP37 FZD4
BBS4 PEBP1 CROT SELENOT MRPL46 NTS KDELR2 EEF2KMT RBM15B BLM HIBCH GCH1 WRAP73 HSD17B8 DNAJC24 COMMD4 SYNGR2 KCNJ16 NDUFA8 EIF4A3 PRUNE1 NUDT1 NUP210 GINS3 TRMT61B
TBC1D10C IGFBP2 TBC1D16 ATP5IF1 BCL7C PRC1 APOM GOLGA8A MRPL4 KIF18A MKRN2 GADD45GIP1 XPNPEP1 TTC38 MINPP1 CHCHD7 UBAC1 NEDD8 CDC6 DCXR PIP5K1B POLR2H MRPS14 NDUFB5 TRMT1L
MRPL34 PYCR3 MRPL30 SATB1 LMNB1 TMCO1 NDUFA3 CCNE1 SACM1L ETV4 ATRAID COQ3 ERCC6L SDHAF3 UBE2NL CHAF1A AHCY ZNF200 TMED10 NIF3L1 CERS1 NDUFC1 TIMM10B SLC2A8 PRPF4
SNRPD3 INCENP LYRM9 RABL6 ADPGK MAP3K4 LMAN2L PRMT3 TASOR MOCS2 MRPL19 HMBS CFI SERPINA1 FXN GPC3 TMEM160 CEP55 SPCS1 TRIM32 STX10 MDN1 NEK4 TEX10 ADD3
SCAND1 TMEM50B IGFLR1 ADISSP MXD3 OCEL1 ASGR1 DPAGT1 ZWILCH NAA10 RFC3 PEX11B WASHC3 NCAPD3 FANCC RBM4B SORD FAM111A ARPC1A STXBP2 TMEM106C ALDH5A1 NME4 CYFIP1 CHPT1
IVD PARG MYL6B NBEAL2 PSMA4 GCA SRSF2 TNFRSF8 ECM2 CAMKMT HNMT HNRNPA2B1 SCML2 ATP5PF MCM3 ECI2 RAB33B TKFC CRIPTO3 GNG10
